Organism: Mus musculus
Source: Enrichr library TF Perturbations Followed by Expression
Set type: genes differentially expressed after knockdown, knockout, mutation or overexpression of the named gene
Resource: http://www.ncbi.nlm.nih.gov/geo/

Up-regulated or higher (367):
Ssrp1, Srrt, Rplp2, Psmb5, Plpp3, Ywhae, Nrp1, Smad4, Rplp0, Cox4i1, Nutf2, Strn4, Vim, Ube2c, Sfrp2, H19, Anxa5, Nptn, Nelfb, Vcp, Hunk, Itm2b, Crym, Nudc, Polr2m,
Ppm1g, Creg1, Sf3b3, Ttyh3, Pgls, Gpx1, Hoxd10, Atp5f1a, Rps8, Chtop, Gna11, Csnk1g2, Nop56, Hdgf, Pxdn, Cdk4, Capn6, Rpl8, Snai2, Galk1, Fth1, Mgp, Tgfbi, Shisa3, Ctbp1,
Meis2, Aimp1, Pafah1b3, Pgam1, Cox7a2l, Chd3, Tmco1, Fnbp1l, Smyd2, Dut, Lamp1, Timm23, Snu13, Dcakd, Igfbp4, Naa38, Tomm6, Prmt1, Ppp1ca, Hoxd11, Prelid1, Vps28, Dennd5a, Polr1h, Ptms,
Septin9, Hnrnpm, Rps27l, Ybx3, Plac8, Atp6v0c, Eif3f, ADSS, Cdh2, Wdr82, Mrps17, Tpi1, Ramp2, Gabarap, Snrpa, Snrpf, Ccnd2, Gapdh, Aplnr, Txn2, Rpl36, Sdhc, Tspan6, Sptssa, Myh10,
Pprc1, Ywhaz, Mpnd, Rprm, Id3, Aprt, Magoh, Mtx2, Ifitm3, Phlda3, Igfbp2, Csrp2, Papss1, Lbh, Ugdh, Polr2l, Bri3, Fau, Larp1, Gpx4, Snrnp27, Cct5, Uqcr11, Pgd, Fnta,
Brk1, Ndn, Phlda1, Bex3, Vkorc1, Nap1l1, S100a11, Tfdp1, Tmsb10, Ahcy, Tmem98, Lsm2, Hnrnpa2b1, Selenow, Rpl28, Tspan3, Gng10, Col1a1, Atp1b3, Ndufs7, Paip2, Uba2, Glrx5, Irf2bp1, Cdkn2d,
Actr3, Banf1, Dhrs3, Ociad1, Sp3, Eif4a1, Fat4, Tead2, Foxc2, Trim28, Itm2a, Timm13, Prdx2, Rnps1, Mfap4, Saraf, Eif4enif1, Rnf149, Ndufs3, P4hb, Gcsh, Eif3d, Ddah2, Dctn2, Ywhah,
Eef1e1, Serpinh1, Eif5a, Sec61g, Rpl41, Ndufa3, H1f10, Tmem256, Elovl5, Phpt1, Ifitm2, Rhob, Rps2, Cdh11, Xist, Fbn2, Rack1, Ppid, Fn1, Ppib, Mcm7, Mest, Cox8a, Rcn2, Tmem165,
Igf2, Pabpn1, Xpo6, Ctbp2, Mapkapk2, Idh3g, Ilk, Ezh2, Mrfap1, Carm1, Emg1, Cop1, Col3a1, Snrpb, Plagl1, Siva1, Nnat, Rbbp4, Smarca4, Pdcd6, Dmac1, Eif1b, Atp5pb, Eif3b, Maged1,
Actn4, Mlf2, Arhgdia, Cpsf1, Islr, Tpst1, Anp32b, Gstm5, Bag1, Cbfb, Tbrg1, C1qbp, Ddb1, Dnmt1, Mmp2, Gga2, Cst3, Eid2, Psap, Mtch1, Pnp, Pabpc4, Tril, Lig1, Crip2, Kif26b,
Sumo3, Prdx5, Sparc, C1qtnf12, Vps72, Marcksl1, Rpl19, Prdx3, Mta2, Pold2, Uqcrfs1, Csnk2b, Dnajc9, Dad1, Ppdpf, Srm, Ssr3, Sfr1, Eif4a2, Capns1, Apex1, Gnb2, Tle5, Dap3, Rpl11,
Bag6, Ctps1, Qrich1, Psmb6, Rbp1, Ruvbl2, Pigq, Ap2s1, Hoxc10, Eif3k, Rpl32, Nr2f1, Xrcc1, Cnih1, Isyna1, Tpm4, Psmc5, Tuba1a, Cks2, Lhfpl6, Sec13, Id1, Six2, Psmd14, Mif,
Tusc3, Atp5f1b, Col1a2, Sh3bgrl3, Snx17, Dstn, Nt5dc2, Mfap2, Arl2bp, Crtap, Pfkl, Eef2, Prpf8, Cxxc5, Selenop, Eif1, Ptov1, Rps9, Rnf187, Odc1, Ubxn1, Uqcrc1, Cnn2, Hmgb3, Oat,
H2ax, Pfn1, Pkm, Penk, Lsm5, Trim35, Rps10, Strn3, Psat1, Abracl, Tecr, Tsc22d1, Fzd2, Ppp4c, Krt8, Ap1m1, Uncx, Rplp1, Puf60, Alad, Aldh1a2, Naxe, Tbcb, Brd2, Psmd8,
Cks1b, Ctxn1, Cited2, Lgals1, Atp6v0d1, Cct7, Utp3, Pebp1, Akr1a1, Postn, Bsg, Ruvbl1, Mdk, Sar1a, Flna, Wnt4

Down-regulated or lower (153):
Ago2, Aldob, Alkbh5, Arglu1, Arhgap24, Arpc2, Atp1b1, Atp5pd, B4galt2, Basp1, Calm2, Calml4, Ccnd1, Cct2, Cdh1, Cdkn1c, Cfi, Chchd2, Cic, Clu, Col4a1, Cox6a1, Cox6b1, Cox7a2, Cthrc1,
Ctnnb1, Cyb5a, Ddx3y, Dnase1l1, Dusp18, Eef1a1, Eef1b2, Egfl8, Eif3e, Emx2, Enpep, Ero1a, Evi5, Ezr, Fzd4, Gas2l3, Cycs, Gsdme, H2az1, H3f3b, Hadh, Hint1, Hmgcs1, Hnrnpa0, Hnrnpab,
Hsp90aa1, Hsp90ab1, Hsp90b1, Hyou1, Insig1, Itga6, Jag1, Kdelr2, Klhl9, Lgr4, Lsm3, Lsm7, Macroh2a2, Mdh1, Mdh2, Med18, Morf4l1, Morf4l2, Naca, Ndufa13, Ndufb11, Nop58, NR1I4, Oaz1, Pabpc1,
Pam, Pcnp, Pcp4, Pdap1, Pdcd4, Pdzk1, Pgk1, Phldb2, Ppwd1, Prdx1, Prom1, Psma2, Ptges3, Ptma, Ralbp1, Ran, Rbbp7, Rbm45, Rbm47, Rilpl2, Rp9, Rpgrip1, Rpl10a, Rpl14, Rpl17,
Rpl21, Rpl22l1, Rpl23, Rpl26, Rpl27a, Rpl34, Rpl35a, Rpl4, Rpl6, Rpl7, Rpl9, Rps11, Rps14, Rps15, Rps15a, Rps20, Rps24, Rps25, Rps27a, Rps28, Rps29, Rps4x, Rps7, Sdc4, Sem1,
Sephs2, Set, Setd1b, Smc4, Snrpd2, Sod1, Sostdc1, Sox11, Sp1, Srrm2, Srsf5, Sub1, Tbca, Tceal9, Tfb2m, Tma7, Tmbim6, Tmem52b, Tspan13, Tuba1b, Tug1, Uba52, Unk, Vdac3, Wt1,
Wtap, Ybx1, Zscan26

Set: LHX1 MUT ABLATION MOUSE GSE4230 CREEDSID GENE 775
Study: GSE4230
